Organism: Mus musculus (genes given as human orthologs)
Source: ChEA3 benchmark signatures
Content: genes that go down after a single transcription factor is knocked out, knocked down or overexpressed (GEO study)

Genes (275):
ABHD17B, ABHD3, ACSL3, ACTB, ACTG1, ADIPOR1, AGO2, AGPAT3, AGTPBP1, ALDOA, AMER2, APLP1, APP, ATP11A, ATP1A3, ATP1B1, ATP1B2, ATP5F1B, ATP5PB, ATP6V0C, ATP6V0E2, ATP6V1A, BASP1, BTG1, C1QL1,
CABP4, CACYBP, CADPS, CALM1, CALR, CANX, CCDC24, CCNI, CCNL1, CCT5, CDC50A, CDHR1, CDKN1B, CDS1, CELF4, CEP290, CERK, CFL1, CHCHD2, CHTOP, CITED2, CLCN3, CLIP3, CNBP, CNOT6,
CPE, CRX, CRYAA, CRYBA1, CRYGB, CRYGS, CSDE1, CTBP2, DAPL1, DBI, DDX17, DDX5, DMXL1, DMXL2, DNAJA1, DSTN, EEF1A2, EID1, EIF3I, ELMOD1, ELOVL2, ELOVL4, ENO2, EPM2AIP1, ERO1A,
FAM169A, FAM53C, FBXL16, FBXL5, FBXO11, GABARAPL1, GAD1, GNAI2, GNAO1, GNAT1, GNB3, GNGT1, GOT1, GPR37, H2AZ1, H2BC4, H3-3A, HIPK3, HK1, HMGCS1, HMGN1, HNRNPA2B1, HNRNPAB, HNRNPF, HNRNPH1,
HNRNPH2, HSP90AA1, HSP90AB1, HSP90B1, HSPA1B, HSPA5, HSPA8, IMPA1, INSM1, IVNS1ABP, KCNAB2, KCNB1, KCNE2, KHDRBS3, KIF5B, KLC1, KLHL18, LGALSL, LPGAT1, LRIT1, LRIT2, MAB21L1, MACROH2A1, MAK, MALAT1,
MAP1B, MARCKS, MATR3, MDH1, MEST, MGARP, MLF2, MLLT6, MPP4, MREG, MTCH1, MTM1, NACA, NAP1L1, NAPB, NDFIP1, NDRG3, NDUFB6, NDUFS5, NEDD4, NEFM, NEUROD1, NEUROD4, NLK, NPEPPS,
NPTN, NR4A1, NREP, OAZ1, OPN1SW, OSBP2, OTX2, PABPC1, PAM16, PCBP1, PCBP4, PCDHB9, PCMTD2, PCP4, PDC, PDCL, PDE6A, PDE6G, PDE8B, PDXP, PFKP, PGAM1, PJA2, PKM, PLA2G7,
PPEF2, PPP1CA, PPP1CB, PSIP1, PSMC4, PSMD6, PSMD8, PTGES3, PTMA, PTP4A3, R3HDM2, RAB2A, RAB6A, RAD21, RAN, RAP1GDS1, RCVRN, RGS9BP, RLBP1, RO60, ROM1, RORB, RP1, RPGRIP1, RPL13A,
RPS10, RPS15A, RPS24, RPS25, RPS27A, RPS29, RSRP1, RTN3, RUFY3, SCOC, SELENOK, SEPTIN4, SEPTIN5, SEPTIN7, SERINC1, SFPQ, SGK1, SIK2, SIRT1, SLC16A6, SLC17A7, SLC24A1, SLC24A3, SLC25A23, SLC25A4,
SLC4A7, SNAP25, SNCB, SRRM2, SRSF1, SRSF5, STK35, SUMO1, SYNJ1, SYNPR, SYP, SYT4, TAOK3, THY1, TLCD3B, TLE5, TMBIM6, TMEM237, TMEM50B, TMEM59L, TMSB10, TOB1, TOB2, TOMM20, TPI1,
TPPP, TRA2A, TRIM2, TRIM32, TSPYL1, TUBB2A, UBE2E1, UBL3, UBXN2A, UQCRC2, USP33, VAMP2, VBP1, VCP, VOPP1, WBP2, WSB1, XIAP, YBX1, YBX3, YWHAE, YWHAG, YWHAQ, YWHAZ, ZBTB18

Experiment: EGR1 KO MOUSE GSE16974 CREEDSID GENE 552 DOWN
